Organism: Mus musculus
Source: Enrichr library RNAseq Automatic GEO Signatures Mouse
Set type: genes differentially expressed between conditions of a GEO RNA-seq study

Up-regulated or higher (250):
0610030E20Rik, 2810025M15Rik, 9530068E07Rik, Abcb6, Abhd18, Abtb2, Acad12, Adamts12, Adtrp, Afap1l1, Agpat5, Ahsg, AI413582, Alg14, Alkbh6, Amdhd2, Ammecr1, Amz1, Aqp4, Arf2, Arl8a, Arpc3, Atp8b5, Atxn7l3b, Bace1,
Bak1, Banf1, Bax, Bbc3, Bcl2a1b, Bcl2l1, Bcl2l2, Blmh, Blvrb, Brd3, Brd7, Bri3bp, C1qtnf6, Calm3, Cbx1, Ccdc162, Ccdc28b, Ccn4, Ccnd1, Cd93, Cdc23, Cdh13, Cela2a, Chrna2, Cinp,
Cldn1, Clec4g, Col3a1, Col4a1, Col4a2, Col4a5, Col5a2, Cox11, Ctnnb1, Ctsf, Cxadr, Cyb5r1, Dbndd2, Dcaf17, Dcakd, Defb1, Dennd2b, Dgkd, Dnmt3a, Dnmt3b, Dolk, Dot1l, Dpy30, Dpysl3, Dsc2,
Dtx4, Dusp22, Dynlt1b, Echdc2, Efna5, Elf2, Eln, Epha1, Erp29, Fam20a, Fam234a, Fam241a, Fas, Fbxl18, Fermt2, Fkbp1a, Frmd4b, Frrs1, Gabarapl1, GM9747, Gng12, Gpx7, Grtp1, H2-T24, Hacd1,
Higd2a, Hnrnph3, Hps4, Hs1bp3, Hsd17b6, Hvcn1, Ifi27l2b, Ifi30, Ifngr2, Ift20, Igf1, Igfbp2, Il1rn, Ing4, Ints14, Kctd3, Kdm5b, Klhdc3, Kmt5c, Krt23, Lamc1, Lig3, Lmo2, Lpl, Lsm10,
Ly6a, Lysmd1, Lysmd4, Map4k4, Maz, Mcee, Mcrip1, Mettl27, Mical2, Micu1, Mien1, Morf4l1, Mrgpre, Msto1, Mturn, Mxd4, Myadm, Mycl, Myl6, Nagk, Narf, Natd1, Ncmap, Ndrg1, Nid1,
Nipal3, Nkiras1, Nkiras2, Npnt, Nup210, Olig1, Or2v2, Ost4, Ostc, P3h1, Parp16, Parvb, Pde10a, Pdia5, Peds1, Pgghg, Phf10, Phospho1, Pigc, Pigp, Pigt, Pkp1, Pla2g12b, Pnp, Poglut2,
Pomp, Ppic, Ppm1h, Ppp1r3c, Prkcz, Psen2, Ptpa, Purg, Pxdn, Rad54b, Ralb, Rbm8a, Rcn1, Pan2, RP23-296K6.1, Rps27l, Rps6ka4, Scamp5, Scn4b, Scpep1, Septin10, Septin2, Serf1, Serf2, Sh3bp5l,
Sh3gl1, Sike1, Six5, Slc35a1, Slc39a1, Smagp, Smdt1, Smpd3, Snrpd2, Snx24, Snx25, Snx8, Sparc, Spast, Spns1, Sppl2b, Sptlc2, Ssr2, Stat5b, Strn4, Taf13, Taf7, Tbl2, Tdg, Tet3,
Tex264, Timd2, Tinagl1, Tmem164, Tmem165, Tmem181a, Tomm7, Tpbgl, Tpm1, Trpm6, Tuba1a, Tuba4a, Tubb2a, Uap1l1, Unc13b, Unc79, Vamp3, Vps25, Wdr91, Wnt2, Wrnip1, Ypel2, Zbtb34, Zdhhc12, Zfp568

Down-regulated or lower (250):
1700123O20Rik, 4930579F01Rik, Aak1, Abca1, Abca14, Acox1, Acp3, Adap2, Akap17b, Akap8, Akr1c19, Aldh6a1, Alkbh8, Ankhd1, Ankrd17, Antxr2, Apcs, Apmap, Arfgef2, Arfip2, Arid1a, Arih2, Ash1l, Asph, Atf6,
Atf7ip, Atg16l1, Atp13a3, Atpaf2, Atxn7, Baat, Baz2a, Bltp3b, Brd10, Brd4, Btaf1, Cacng7, Cask, Cbx5, Ccdc152, Ccnt1, Cdc27, Cdk12, Cdk13, Cdv3, Cep152, Clk4, Coa5, Crkl, Cstf2,
Cul4b, Cyp2c70, Cyp2j9, Cyp3a25, Cyp7a1, Ddx6, Dnm1l, Dst, Dync1h1, Edrf1, Eif4enif1, Emc1, Ep300, Epb41, Ercc4, F830016B08Rik, Fam135a, Fam193a, Fbrsl1, Fbxl22, Flvcr1, Fmo1, Fnbp4, Ftl1, Ftl1-ps1,
Gabpa, Gabpb2, Gak, Gan, Gba1, Gm10600, Gm13301, Gm13340, GM21750, GM21967, Gm44578, Gm44984, Gm5859, Gmps, Gsdmcl2, Gstm6, Gtf2f1, Gxylt1, Hcfc1, Hdac3, Hdc, Hhex, Hivep1, Hnf1a, Homer1,
Homer2, Hoxa3, Hspb6, Ice2, Ino80, Rif1, Ints1, Ints2, Ints6, Ipo5, Ippk, Isca1, Itpr2, Kansl1, Kat6a, Kmt2a, Kmt2b, Kmt2d, Kpna2, L3hypdh, Ldhd, Lmnb2, Ltbp4, Luc7l2, Maf1, Map3k1,
Masp1, Med14, Mfsd2b, Mmgt1, Mocs1, Msl2, mt-Nd4, mt-Nd4l, Naa15, Nacc1, Naip2, Nck1, Ncoa6, Ncor2, Nfkbib, Nipa2, Noc3l, Nr2f2, Sf1, Nup153, Nup54, Ola1, Patl1, Pdcd6ip, Pde12,
Pdpr, Phf24, Phf6, Phip, Picalm, Pik3r3, Pkn2, Pnpla6, Polr2a, Pom121, Pomt1, Ppef1, Ppp1r12a, Ppp4r3a, Prg4, Prkab1, Prl8a1, Prmt9, Prpf40a, Prpf4b, Rab11fip2, Ranbp2, Raver1, Reep3, Reln,
Rhbdd1, Ripk2, Rmp64, Rnf185, Rprd2, Rwdd4a, Samd8, Scaf11, Scaf8, Scd1, Scd2, Scyl3, Sec24a, Serpina3c, Serpina3m, Sik2, Simc1, Sirt1, Slc13a2, Slc22a26, Slc35b4, Slc6a9, Smg1, Snrnp200, Spen,
Sppl2a, Srcap, Srek1ip1, Srrm1, Srrm2, Sucnr1, Synrg, Tafa2, Tanc2, Tank, Tatdn2, Tcerg1, Tgfbr1, Thap12, Timm29, Tlr5, Tm7sf2, Tmem161b, Tmem267, Tmem71, Tnks, Tnks2, Togaram1, Topors, Tpp2,
Trpm7, Ttll4, Ubr5, Uck1, Uggt1, Ugt1a5, Ugt1a6b, Ugt2b1, Usp25, Usp36, Uvssa, Vcpip1, Vps13d, Xkr9, Xrn1, Zbtb11, Zbtb33, Zbtb44, Zfp280d, Zfp516, Zfp646, Zfp946, Znfx1, Zyg11b

Set: Mir-29 Circulating Triglyceride Sirt1-Dependent GSE122044 1
Study: GSE122044
